Organism: Homo sapiens
Source: Harmonizome dataset CMAP Signatures of Differentially Expressed Genes for Small Molecules
Set type: small molecule perturbation
Association: gene-small molecule associations by differential expression of gene following small molecule perturbation
Measurement: gene expression by microarray

Increased expression (100):
NEBL, PFKM, RBM47, DUS2, TMEM243, LY96, USP20, VCAN, IDH3G, HERC5, DCAF15, TRPM3, SNORA21, ALKBH4, EML2, ANXA2P2, WDR44, OGFOD2, EDEM2, ITGB1BP1, SPEF1, CHKB, ZNF426, STAT4, AP1G2,
PIAS4, IGKV1D-13, SLC6A3, RUBCN, RNASE6, PLIN2, CAST, ANXA2, ZNF451, GRK6, LRRK1, SMAD3, CD84, RPL10, BAHCC1, CRYBG1, HTT, PTMA, TMPRSS6, BCL3, TRIM68, DLX2, GLIPR1, SCPEP1, TRIB2,
DMBT1, ATXN2, FLJ42627, CAMSAP2, SMPD1, KCTD12, CHRNA6, FBXO21, OSBPL11, MLH3, OGFRL1, GPR65, TSSC4, TIGAR, FTH1P5, CAPN2, TNFRSF1B, FNBP1, MAST2, IFI16, PLEKHO1, TFR2, FBXL18, ZC4H2, ZER1,
EEIG1, IL1RN, ERN2, SURF2, OCRL, SP140L, CYP2A6, FBXO42, KLF4, ZC2HC1A, HGF, PLD2, MYOF, PTPA, APBA2, GIT1, PLPP1, VPS26C, SMPDL3A, MPZL1, PPP1R3D, HSPA6, EMILIN2, S1PR4, RETREG1

Decreased expression (99):
ELOVL6, ECHDC1, MOB3B, ITPKC, DIABLO, SPIN1, THG1L, NUBP2, SSBP3, AZI2, MRGBP, CLDN15, CHAC1, TMEM38B, ZBED1, MT1HL1, ZNF140, FADS2, BCORL1, RPS14P3, RHPN1-AS1, WRN, ZEB2, TET3, ALPK1,
LIAS, SLC16A7, PCSK7, TLCD3A, KIFC1, CD1A, ITPRID2, ZBTB39, NFE2L2, ASB8, RNF144A, PIK3R5, ZNF264, SIPA1, PTGER2, PSAT1, NMD3, TOM1L1, RP2, FUBP3, SMC2, ZNF23, S100P, SUPT3H, PAFAH1B3,
PTGES2, TWIST1, PRPF39, POMT1, EDAR, GSR, XAF1, IFT20, NAA50, MICA, NOL6, PRPS2, MAGOHB, NXPH3, CDK6, YAF2, PIM2, CD38, SLC25A40, DUSP2, POLR1HASP, LMNB1, TBL1XR1, ZNHIT2, OR7E156P,
MAGT1, GTF2F2, CDK8, PWP2, GJD2, UGGT2, RECQL4, NUBPL, ATF3, SLC27A5, DTX4, IFIT2, CACNA2D3, SPON2, CDK2AP1, TYW2, HMGB3P1, ZNF250, PTER, GRM4, MORC3, SDHAF3, TVP23B, CETN1

Gene set: tranylcypromine-1417
